# Cistromic Re-Programming Truncating Gata3 GSE122848 1

Organism: Homo sapiens
Source: Enrichr library RNAseq Automatic GEO Signatures Human
Set type: genes differentially expressed between conditions of a GEO RNA-seq study

Up-regulated or higher (250):
NFIX, HLA-B, H2AX, ORAI2, SPECC1L-ADORA2A, CD63, RP11-124L9.6, AP000350.10, MSRA, STAT3, NUP205, LYPD6B, HBE1, CLDN1, CNP, MYL9, STOM, HCAR1, TNS3, SLC50A1, SORD, SEPTIN4, GNG13, SERPING1, LYN,
CAPN2, RHBDF2, CLN3, CP, SLC7A5, FAM167A, KIRREL1, FLNA, DHCR24, PGPEP1, LTBP1, CLIC6, SOD3, SCD, MEIS3, PIK3CD, OGDHL, TM7SF2, ZNF503, PAQR8, RPL13AP5, HYAL1, NXF2, ABCA3, EGFL7,
CARMIL2, COX6A1P2, ZSWIM8, WBP1L, SERPINH1, HS6ST1, PITX1, NCF2, COL5A1, ALDH3B1, MCAM, TENM3, AC008522.1, HLA-C, ACP2, PXK, RELB, LPL, KLHL13, EPHA4, NPC2, CTSD, RBM20, EEF2, SECTM1,
OLR1, ALDOC, LRIG1, DMPK, DKK1, PHYH, UAP1L1, FGFRL1, BMPER, C3, FLT4, HOXC4, KCNF1, RAB18, EEF1A2, TUBB3, LSR, APOE, FSTL3, SLC5A5, KREMEN1, ASS1, IGFBP5, HOXC6, PLCD3,
BACE2, DIRAS1, MATN3, SYT13, OPTN, LIPH, MAZ, CTBP2, MELTF, LMNB2, RAB43, NDRG4, H1-0, AARS1, GPR162, GRIK3, TCF7L1, BEX2, ITGA5, CLCN2, LHX2, RHOF, PLEKHB1, MVP, GLIS2,
CDH3, CRIP1, MGP, GLMP, IL32, C14orf132, UGT3A2, DLX4, DDRGK1, CCN5, FGFR2, L3MBTL3, OLFML2A, SH3BGRL3, AC002398.9, PIEZO1, SERPINA1, PPP1R18, DLL1, TUBB4A, C6orf141, GALNT12, RAC3, ACTN2, CLDN7,
AUTS2, SNAP47, RAC2, CALCR, NUPR1, ORAI3, SULF1, DSTN, SLC3A2, TFRC, INHBB, FGFBP2, CITED2, WLS, ESR1, FAM20C, SRCAP, DMKN, CRLF1, GALNT14, TMEM52B, EIF4G1, CPNE1, PAPSS2, BEX3,
PGCKA1, ARHGAP44, JAG2, PREX1, HSPG2, FADS1, LMTK3, UPK3B, C1orf21, CERS2, LARP1, FADS2, EPAS1, NDUFB10, SAT1, PLXNA1, LARGE1, MXRA5, ACACA, AGPAT4, AZGP1, NXPH3, CD276, RSU1, ICAM1,
CBFA2T3, RIMS4, ARPC1B, RASGEF1A, KRT4, IFI6, ADM, RASL10B, PKN1, H2AJ, PRDM11, LZTS2, CORO2A, LIX1L, ATP8B2, LRIG3, RP11-438J1.1, EFNA5, PAQR4, NCMAP, MYL6, GLYATL3, LRP1, UNC93B1, TFDP1,
PLCE1, GSTM2, SETD1A, CDC42EP3, CAVIN1, EHD2, ITM2C, ABHD8, CTC-360G5.8, TPST2, AGAP2, CAMK1, PMEPA1, AP2M1, ESRRA, MAF, COL12A1, GDF11, CACNB3, ATP1A3, PLEKHF1, WFS1, ATXN7L3, TGFB1, YPEL4

Down-regulated or lower (250):
RBAK, BOC, RP11-1070B7.1, ECT2, NEMF, MAP3K1, AMIGO2, RHOBTB3, TMEM106B, EEIG2, MBTPS2, CAMK2N1, TRIL, GALNT7, WNT7B, ANO1, MAGED2, DMXL1, PCED1B, ASCL2, LANCL1, ABCD3, TOP2B, NBN, CHN1,
PTPRJ, THRSP, TMEM40, UHMK1, SASH1, CUL4B, FKBP5, SGK3, ARHGAP10, FYTTD1, IRX2, RNF43, TMEM64, OLFM1, PTPN13, EFHC1, ABCG1, PANK3, DAAM1, CD2AP, KIF3A, EPB41L3, ARFGEF1, GALNT1, SEMA3C,
ASRGL1, MPP2, PLK2, THBS1, QSER1, MYBL1, SYT12, RERG, GPR158, ERBB4, AOC1, DNAJC6, AREG, TSHZ1, SRP72, SEPTIN7, SSBP2, SCYL2, BAZ1A, OPA1, GPR27, LPP, DDX3X, BARD1, SLC38A2,
FN1, TESK2, DNM1L, CLU, EML1, CLSTN2, DDX46, FRS2, HIPK3, S100A11, LRPPRC, PDS5A, FMN1, ELK3, BBX, CD69, ABCC5, LRRN3, DICER1, AP000769.1, PLXDC2, ARHGAP26, VPS36, CPD, DIPK2A,
ADAMTS15, MIER3, ZNF146, TRPS1, LUC7L3, TTC9, SLC39A10, GXYLT1, ABCA12, ITGAV, KIAA0586, RALGAPA1, LONRF2, PIP, CACNA1D, ADD3, HSPB8, GNB4, SLC16A14, MAPT, HECTD1, FBXO32, SUSD4, CACNG4, FNBP1L,
EIF5B, HAT1, IRX3, SOWAHA, SMC3, RECQL, PLOD2, ABCC13, DSC2, MYO1B, HS6ST3, SNCG, PCOLCE2, AMFR, MIB1, PPP1CB, STT3B, PRLR, SYT17, TM4SF1, ATAD2, KDM4B, DEGS2, KALRN, MAN2A1,
MED12L, DST, CHD7, VCPIP1, ARHGAP29, MPHOSPH6, ADAM10, GAB2, EPRS1, NEBL, CCT8, ALCAM, SMARCA5, LIN28A, KYNU, UNC5C, TMEM167A, PCM1, CAB39L, MTREX, EPS8, DENND5B, LIMA1, DLGAP5, TAX1BP1,
MAGEA1, SVIP, CDC5L, PLAAT3, KCNK2, SCAF11, MS4A15, MYC, MSRB3, ANLN, UTRN, ALDH3B2, TSPAN7, IRX5, SIDT1, L1CAM, SMARCA1, ZNF678, RIMS1, TMEM123, TWF1, TSKU, TGFBR1, SHISA2, MFN1,
ZNF24, CHST11, MMP16, EMB, TTC3, CYP1B1, KIF5B, PRP4K, TBC1D15, PHF6, SVIL, SOX4, HMGA1, HSP90AA1, NLGN1, NAALADL2, PLS1, IGDCC3, ATP13A3, DDX18, GFRA1, DERA, DDX1, RBM11, SKAP2,
VAV3, TMTC1, NEDD4, ANP32E, ZNF704, ITPR2, PGR, CXCR4, GJA1, RAB11FIP4, STK39, PHACTR1, ATM, RDX, CYP4F22, ACAP2, U2SURP, EGR3, UGCG, KCNS3, TOP2A, CKAP2, SEPTIN8, DCP2, RHOBTB1

Study: GSE122848
